Gene list: INSRR
Species: Homo sapiens
Database: Harmonizome dataset LINCS L1000 CMAP CRISPR Knockout Consensus Signatures
Description: insulin receptor-related receptor.  (NCBI Entrez Gene Database, 3645)
Link: https://ncbi.nlm.nih.gov/gene/3645
Set type: gene perturbation
Association: gene-gene associations by differential expression of gene A following perturbation of gene B
Measurement: gene expression by L1000 assay

Increased expression (250):
S100P, BAMBI, NVL, LTF, CAMK2N1, HTRA1, SERPINB6, BASP1, GRB7, LYZ, GPX1, SLC1A1, TOX3, BCL2A1, PRG2, SLC44A4, SAT1, VEGFA, SOX9, PSMB9, S100A8, IFI6, TRIB2, JAG1, BHLHE41,
S100A9, TFPI2, PCNA, MSMB, COG7, CXCL14, IER2, GRN, GALNT14, CSTA, MRPS16, KRT7, GJA1, IFIT1, CDKN1A, PSAP, CD9, ISG15, SPOCK1, BIRC3, AQP3, UBE2L6, HMGA1, PYGB, SRC,
IFI27, RCAN1, NQO2, TPM2, GPX3, CLC, RFNG, ECM1, NUDT4, DEGS1, PLAAT3, RFTN1, CHAC1, THBS1, IER5, CST3, CTBP2, BBOX1, SDC4, FXYD2, ACP3, TGFA, CST7, MMP1, SNHG32,
SLC6A8, SNCA, DNAJC15, MAL, AOC1, CRISP3, SCGB2A2, IL1RN, YTHDF1, TFF1, CRELD2, TSPAN8, PITPNC1, PPDPF, FST, BCL2L1, ATF4, PHLDA1, CREBL2, ADIRF, CCL5, FZD7, KLF11, LGALS3, SCO2,
GMDS, QPCT, TKTL1, TUBB2A, C1orf54, DEFA4, ADM, BPHL, TSPO, NPRL2, ODC1, TNIP1, RAI14, PHLDA2, HERC6, IVNS1ABP, CD52, TSPAN1, DNAJC12, SRGN, PSMB8, CALML5, IFIT3, G3BP1, AKAP12,
RNF167, ISG20, TCIM, DDIT3, NSDHL, NXT1, IFRD2, ETFB, ZNF593, S100A12, DNAJB1, PADI2, CST1, ATOX1, HERC5, KCNJ16, RGS4, CHST15, GPRC5A, PLAT, HOPX, SPINT2, SLC4A4, BPI, PGAP3,
PXDC1, SLCO4C1, UROS, ALDH7A1, MAFF, MT1G, CREB3L1, RPS14P3, KAZN, H1-2, IRS2, NPAS2, ACTA2, SDC1, DDIT4, AHCY, FSCN1, GPX4, ICAM2, UROD, RNASE2, GBA3, NOP56, MVP, TESC,
MT2A, SSR4, MGAM, ARHGEF2, MT1HL1, VCAM1, IL2RG, RASSF2, MCAM, MMP9, MS4A3, TUFT1, AXL, SARS1, AKR1A1, FGF13, RPL10, CD74, TBX3, SRPRB, CXCL1, PYCARD, RNASE3, CXADR, L1CAM,
ADSL, AVPI1, ARMCX1, TP53, SORBS3, KCNN4, JOSD1, NT5E, SPRED2, ARHGAP29, MPHOSPH8, CITED2, WARS1, LCN2, AEN, HDAC9, PPP1R3C, RIN2, AZU1, GALC, HLA-B, STOM, AHNAK2, UPP1, DUSP5,
SLC17A1, CDCA4, PRKRIP1, ADAM8, RAMP1, GUCY2C, GFOD3P, BIK, IGLL1, LAS1L, CNPY3, EAF2, CXCL9, DKK3, CBR3, CUTA, ATP9A, EDF1, TENT5C, LGALS1, RPS27L, MT1H, TMC5, CTNNAL1, KLK3

Decreased expression (249):
SELENOP, MAGEA3, S100A2, HPGD, RHOBTB3, PHACTR2, EIF4G1, CADM1, PLAGL1, PLA2G2A, MMP2, MAGEA12, ABHD3, F13A1, MAN2A1, SLC26A2, SLIT2, GAB2, DCPH1, ELN, MRPS30, NBPF10, AKR1C3, CCNA2, NNT,
TRIP13, SNX7, FZD6, LEF1, SLC38A1, GGH, EGFL6, SIRT3, CCNB1, TMEM70, PBK, GET1, KIF14, TMT1A, CCL2, TDO2, AKR1C2, CHI3L1, KIF20A, TMED5, ALB, MAD2L1, FOCAD, TCF4, HACD3,
SPINK1, LRP12, DPY19L4, EXPH5, SCAMP1, PCP4, COL3A1, SPON1, MAPK9, ASPN, AGPAT5, HYOU1, ELP1, PAFAH1B1, MSX1, SLC25A24, SC5D, SKP2, BUB1B, ABAT, TCF12, IQGAP2, CLIC5, ADAM10, MPPED2,
APOH, GSTA1, GRIA2, PCDH17, BTBD3, EMC2, CYP2B6, FMO3, CES1, CREBZF, SORL1, UBE4A, AUTS2, LUM, C4BPA, SEMA3C, FGA, MFAP4, ESR1, GNAS, CFH, HMGCS2, SMC2, NIPBL, AKAP7,
MBTPS1, SLC1A3, STC2, TSPAN13, GOLM1, PPP2R5E, PCSK6, NIT1, NCOA2, GLUL, COMMD10, RIDA, SRSF1, ACTC1, AKR1C1, FGF9, NPTN, KMT5B, TSPAN7, KIF5B, FGG, PTGER4, MYO5C, FAM3C, ASPM,
STK10, PTPN2, SPIN1, SPTAN1, DLAT, HMGN3, KTN1, SOX11, UGT8, KIF2A, RNF130, PSRC1, MRPS28, KCTD9, NDC80, ARMC1, RPS6KA5, SCP2, UBR5, CUX1, MAML1, ANKRD10, MECOM, SDC2, FMOD,
NAA15, ACAD8, DPYSL3, EHHADH, APOB, GPM6B, DEPDC1, ANO1, LY6D, NCOA3, AP5M1, GPC3, NCOA6, ELOVL5, EXOC5, SLC39A6, TASOR2, SRD5A1, REV3L, ALDH1A2, DYNLL1, TMEM126B, CPD, SLC46A3, ZWILCH,
SUB1, MYC, ADGRL2, NDNF, CDC50A, NIPSNAP2, VTCN1, ADGRA3, GAL, PRDM10, MAPK1, CP, THSD7A, CDO1, SIAH2, ZBTB35, ARB2A, CHD9, PRC1, NHERF1, HP, CCNC, SLPI, TTR, SLC25A46,
ZDHHC17, MPZL2, CHD7, PRKCB, UGT2B28, TPD52L1, GPR37, PUF60, COL14A1, ID2, ATAD2, CD99, PON3, PIGB, CEP55, SSX1, TIMELESS, IL27RA, NEK7, EGFR, TENT4A, IGF1, SPDL1, AGT, MCTP2,
CYC1, PCLAF, PIAS1, NFIC, MAN1A1, CREB1, DLG1, AKR1B10, ECHDC1, SLC7A6, CNOT7, C4BPB, UCP2, CYP2A6, BAG2, MGAT2, BUB1, NOTCH2, FZD2, ABCD3, RSU1, GLS, SENP6, LYPLA1
